CGP-57380
Homo sapiens, Enrichr library LINCS L1000 Chem Pert Consensus Sigs

Set type: genes differentially expressed after treatment with a drug or compound
Resource: https://maayanlab.cloud/sigcom-lincs/#/Download

Up-regulated or higher (234):
GTPBP2, SEL1L, MANSC1, MACROD1, CKM, RIPOR2, CBS, PSPH, WDR41, SLC2A10, ALDH6A1, SERPINH1, TGIF1, ATP9A, KLHL41, NNMT, MYH2, BET1, P2RX4, TBL1X, FLOT1, PFDN4, LMO4, ISG20, SULF1,
SHMT2, TPBG, FAR2, RGS10, DDIT3, XAF1, SLC38A1, TMEM39A, GRIA2, TFF3, MSRB2, XBP1, DEPTOR, MYL2, SLC67A1, DRAM1, DNAJC12, PYCARD, PPP1R3C, EPHA3, OPTN, PLCB1, TRIB3, NQO1, PLAAT3,
GIMAP4, ACTC1, TES, C2CD5, PKP4, HMOX1, DAPK1, ARMCX6, CAPN2, PCK2, GOT1, DDIT4, CPD, CDK19, SLC7A1, GRB10, DNAJB9, COMMD8, COLGALT2, GDF15, RAB40B, ZFAND1, TFPI, PYROXD1, DOK5,
KCNJ2, HDDC2, TMEM176A, BIN1, MB, ST6GALNAC5, LY6E, NTS, DNAJC10, PLBD1, AGT, DPYD, AKR1C3, EMX2, LGALS8, TXNDC9, PHGDH, SAMSN1, SH3YL1, PDGFRA, IRF9, ATF4, RTN2, STC2, TSC22D3,
ACTA1, VEGFA, EVI2A, SLC1A5, GATA6, ARHGEF2, AHCYL1, ITGAE, IFRD1, CA12, TNNC2, GCNT3, PENK, EIF4EBP1, ACSL5, EIF2S2, C4BPA, MEIS2, SLC25A24, TPD52L1, GALNT12, MFAP2, CCR5, TRIP6, ECI1,
MYBPC1, ARPP19, MBP, GULP1, CHN2, FOLR1, TCEA1, LRRC8D, ZCCHC8, ATP2B1, CCPG1, AMIGO2, HERPUD1, NFATC3, SNAP25, ARMCX2, HMGN4, RSL24D1, IFITM1, ARMCX3, QKI, ZSCAN18, GOLM1, CHAC1, IFI44L,
PYCR1, ASNS, KDELR3, HOXA5, TXNRD1, PTP4A3, ZIC1, HAX1, KCTD14, NUPR1, CTH, ZNF586, IFITM2, MTA1, FST, CAMKK2, VTCN1, CFB, RASGRP1, PTGIS, TTN, LARP6, IDO1, MYL6B, OGT,
MLPH, XPOT, MTHFD2, OLFML3, DDAH1, MGLL, CEBPG, MCTP1, COL3A1, POLR2I, CYTIP, SLN, IFITM3, OXTR, GOLPH3L, PLPP2, DLK1, TLR4, SLC3A2, ICAM2, IFIT2, LY96, PNMA2, ASS1, HSPA13,
MYL1, ATP2A2, SLC7A11, GALC, CEMIP, HNMT, RPS6KA2, VPS28, FBP1, TMEM176B, ADCY9, TRAF5, C5, PSAT1, SCN3A, RBFOX1, INHBE, MYBPC2, TIMM9, PSIP1, TNNC1, ESR1, MYRF, POSTN, RCN1,
FKBP11, GNG10, TM4SF4, PLAAT4, SLC12A8, SEL1L3, CHMP4A, SPINK1, TNNI2

Down-regulated or lower (245):
CD74, MYLK, BPHL, MPO, MYO1B, SLC12A2, ITGA6, KCNN2, SPRR3, AHNAK2, CYTL1, SC5D, CRYBG1, YWHAQ, PLP1, VCL, PMEPA1, PSMD6, COL7A1, TGFBR2, EDNRB, IL11, MMD, ASPH, ID3,
MATN2, FGF13, UBE2G2, GRWD1, CD83, MCOLN1, KANK2, LYPD3, ZNF207, CCN5, HLA-DQA1, TSC22D2, MSMO1, HNRNPAB, CYP4B1, RET, EMP2, BMP2, TBX3, HLA-DRA, FDPS, SMTN, SPRR1B, EBP, HSPA4L,
SERPINB5, PSME4, CLEC11A, NKX3-1, LAMC2, TFDP1, S100A9, JPT1, DEF8, GPR87, SGK1, TENT5A, TMEM45A, S100A7, LTB, TOP1, PLAU, CCN2, CCT2, HSP90AA1, ATP1B3, S100A2, SCML1, IGLL1, CXADR,
RGCC, BTG3, IDI1, FILIP1L, JMJD6, CD59, SFPQ, HSPH1, PRTN3, PNP, ABCG2, CES1, FOSL1, AOC3, MS4A3, ADH1B, ADGRG2, SQLE, CD9, PTGER4, DEGS1, FOSB, TAGLN2, KRT14, GGH,
ARNT2, NRN1, CCL2, UTP3, STK17A, GEM, SPTBN1, BIK, TUBB2A, PALLD, NOP56, NUDT9, MFSD12, TFRC, PSCA, C7, MMP9, MAF, RNASE2, PITRM1, FADS2, SORBS1, NMB, RRS1, TNFAIP3,
PLAT, KRT6B, NUP85, KRT6A, FHOD3, COMP, COL4A6, FABP4, TUBB4B, PLN, ACOT7, GPNMB, CSRP1, CBR3, PSMD12, RRM2, DUSP1, SLC6A15, HSPA1A, HMGCS1, PTHLH, CDC25A, ID1, ATP1A1, SPARCL1,
TMEM131L, TGFBI, POLR2K, PCNA, GMNN, CLCA2, NVL, SPAG6, TUBB3, PSMD2, SPARC, AREG, SFRP1, HNRNPM, S100A8, ADRB2, LPXN, PIP, DNAJA1, KRT5, IFRD2, CSGALNACT1, GPX3, MBD2, CAPZB,
FASN, MMP3, VPS16, MSMB, KPNA2, TKT, PPIF, MYH11, XPO7, SERINC5, PRKAR2B, OPN3, SRSF10, CAV1, CXCL8, ELANE, COL10A1, NFKB2, SNRNP25, CHST1, CEACAM6, PNN, GAL, AEBP1, PCDH9,
TSPAN5, FADS1, TMEM255A, TIMP3, INSIG1, TSPYL5, CEBPZ, HMGB3, DDX39A, TUBB, EGR1, TNC, EIF4A3, RPS6KA1, POLR3G, HSPB8, FASTKD5, RIPK4, BEX1, SCD, REEP1, TPSAB1, FGFR3, KRT13, GPER1,
RNF167, TCP1, MS4A1, STUB1, NUP58, STX1A, ODC1, ADIRF, TCL1A, RARRES1, MAFB, PBX3, NOLC1, TMEM230, SLC6A8, SLC22A4, HIRA, PARP2, AOX1, CDH19
